Organism: Homo sapiens
Source: Enrichr library LINCS L1000 Chem Pert Consensus Sigs
Set type: genes differentially expressed after treatment with a drug or compound
Resource: https://maayanlab.cloud/sigcom-lincs/#/Download

Up-regulated or higher (245):
ABCE1, ADGRG2, AEBP1, AKR1B10, ALDH1A3, ANGPTL2, APMAP, APOLD1, ARG2, ARHGDIB, ARL3, ARNT2, ASPH, ATG3, ATP5F1B, AURKB, AZGP1, B4GALT6, BID, BLNK, C7, CA2, CADM1, CALCB, CALML5,
CASP2, CAV1, CAV2, CCDC86, CCL2, CCL5, CCN1, CCN2, CCNB2, CD200, CD40, CDC20, CDC25A, CDC25B, CDC7, CDCA4, CFH, COL6A1, COL6A2, COQ2, CPE, CRIP2, CSRP2, CTBP2, CTNND1,
CXCL1, CXCL12, CXCL2, CYC1, CYCS, CYP26B1, CYTL1, DEGS1, DHRS2, DLX2, DPYSL3, DSE, EDRF1, EED, EEF1A2, EIF5A, ELAC2, EPHA3, ERLIN1, EXT1, FANCG, FBXO21, FBXW12, FGL2, FHOD1,
FOCAD, FOXF1, FRMD4A, FRZB, FXYD6, GAS1, GEMIN4, GLRX2, GLT8D2, GNAI1, GNAS, GOLM1, GRP, GSTM3, HACD2, HELLS, HES1, HLA-DRA, HMG20B, HNRNPH3, HOXB6, HOXB7, HPF1, ID1, ID3,
ID4, IFI16, IGF2BP3, IGFBP5, IKBKE, IKZF1, IL13RA2, INPP5A, ITGAE, ITM2C, JAK1, JAM3, JCHAIN, KCNK3, KMO, KMT2A, KYNU, L1CAM, LAMB1, LAMP5, LDB2, LEPROTL1, LGALS3BP, LIMA1, LOXL2,
LPAR6, LRRC17, LYPD1, MAP3K5, MCM6, MEIS2, MEOX1, MLLT11, MMP2, MRPS28, NBL1, NCAPD3, NDN, NDUFB6, NDUFB8, NECTIN3, NETO2, NPTX2, NPY, NPY1R, NR0B1, NR2F2, NR4A2, NTAN1, NUSAP1,
NVL, OPHN1, OPN3, ORC1, P3H2, PCCB, PDE10A, PDGFRL, PDHX, PDLIM3, PEG10, PEX3, PGAM1, PIK3C2B, PIP, PLA2G2A, PLK1, PLK2, PLVAP, PNMA8A, POLR2I, PPIF, PPP1R13B, PPP1R1A, PPP2R3C,
PRIM1, PRKAR2B, PRR11, PRRX1, PTCH1, PTGER3, PTS, PWP1, PYCARD, RAB2A, RAB8A, RARRES2, REEP1, RGS3, RGS5, RHOBTB3, RND3, RRM1, RRM2, RTN2, RUNX3, S100A4, SC5D, SCD5, SCGB1D2,
SCGB2A2, SFRP1, SH3BGRL, SH3BP4, SLC25A14, SLIT2, SNRNP25, SOBP, SOX11, SPARC, SRM, SRSF7, STAP2, STEAP1B, STOML2, STUB1, TARP, TAX1BP3, TCF21, TCP1, TFAP2A, TFAP2C, TFDP1, TGFB1, TGFBI,
THAP11, TIPARP, TLE4, TM9SF3, TMEM123, TMEM45A, TOP2A, TPM2, TSEN2, TSPAN13, TSPAN8, TUBB3, TUBB4B, TUBG1, TWIST1, UMPS, WASF1, WNT5A, WT1, ZBTB20

Down-regulated or lower (244):
ACTA2 ADIRF AGR2 AGT AHNAK2 AK4 AKR1C3 ALDH3B1 ALDH5A1 ALDH6A1 ALDOC ANG AOC1 APLP2 APOC1 APOC2 AQP1 AQP4 AQP9 ARHGAP26 ARMCX6 ASNS ATF4 AZIN1 BBOF1
BCL2A1 BCL6 BNIP3L BTG1 CAPG CAST CCR1 CD36 CD52 CDK2AP2 CDKN1A CES1 CHFR CHGB CHI3L1 CHIT1 CHST2 CLGN CLNS1A CPD CPM CRYAB CRYL1 CST3 CSTA
CTH CTSH CTTN CXCL13 CYBB CYFIP2 CYP3A4 CYP4B1 CYP51A1 DDIT3 DDIT4 DEPP1 DKK1 DMBT1 DNAJC10 DNMT3A DPEP1 DRC9 DSP DST DUSP2 EIF2AK3 ELF5 ELOVL5 ENO2
ENPP2 EPCAM EPS8 ERP29 EYA2 F5 F8 FBP1 FCER1G FGFR3 FGG FGR FLOT1 FMO5 FN1 FPR1 FTH1 FXR1 GAA GABRP GALNT12 GDF15 GLUL GRN HBB
HBD HERPUD1 HK3 HMOX1 HNMT HSPA6 HTATIP2 IDO1 IL17RB IL1RN INSIG1 ITPR3 KANK1 KLHL24 KRT14 KRT19 KRT5 KRT6A LAMC2 LAMP3 LGALS3 LGR5 LSM5 LTA4H LTBP1
LTBP3 MAFB MALL MAMLD1 MAN2A1 MAPKAPK5 MICAL2 MKNK2 MME MMP12 MS4A4A MT1E MT1F MT1G MT1H MT1HL1 MT1M MTHFD2 NAPG NAV2 NDRG1 NDRG2 NEBL NFE2L1 NOP53
NPC2 NT5E NUPR1 OGFRL1 P2RX4 P4HA1 P4HA2 PACSIN3 PAK1 PAQR6 PCK2 PDIA3 PELI2 PGC PGGHG PHGDH PHYH PIR PLBD1 PLEKHB1 PLEKHF2 PLXNA1 POLR1D POSTN PPL
PPOX PTP4A1 PTP4A2 PTX3 QDPR RARRES1 RASSF2 RHOBTB1 RNASE6 RPL10A RUBCNL S100A12 S100A14 S100A2 S100A9 S100P SAT1 SCD SDC4 SELENOP SELL SERPINA1 SERPINA3 SERPINB1 SERPINI1
SFN SFTPA2 SFTPC SH3YL1 SLC1A3 SLC22A4 SLC39A8 SLC3A2 SLC5A6 SLC7A1 SLC7A7 SNX11 SORBS2 SPINK1 SPINT2 SPP1 SPRR3 SQLE SRC STC2 STK26 STK38L SULT1A1 SULT1A2 SYBU
TACSTD2 TGM2 TLR4 TNFAIP2 TP53 TRAPPC6A TREM1 TSC22D3 TSPAN1 TSPYL5 TYMP VCAN VDAC1 VIL1 VWA8 WIF1 XK XPOT ZNF586

Gene list: Orantinib
